# apomorphine-1505

Organism: Homo sapiens
Source: Enrichr library Old CMAP
Set type: genes differentially expressed after treatment with a drug or compound
Resource: http://www.broadinstitute.org/cmap/

Up-regulated or higher (100):
- A1CF (APOBEC1 complementation factor)
- ABI3BP (ABI family member 3 binding protein)
- ACTA1 (actin alpha 1, skeletal muscle)
- ADAM22 (ADAM metallopeptidase domain 22)
- AGO4 (argonaute RISC component 4)
- AHNAK2 (AHNAK nucleoprotein 2)
- ALDH3B2 (aldehyde dehydrogenase 3 family member B2)
- C8A (complement C8 alpha chain)
- CA4 (carbonic anhydrase 4)
- CASP2 (caspase 2)
- CD58 (CD58 molecule)
- CD82 (CD82 molecule)
- CDC25A (cell division cycle 25A)
- CDH8 (cadherin 8)
- CEP164 (centrosomal protein 164)
- CEP97 (centrosomal protein 97)
- CLIP4 (CAP-Gly domain containing linker protein family member 4)
- CNOT9 (CCR4-NOT transcription complex subunit 9)
- CPNE7 (copine 7)
- CXADR (CXADR cell adhesion molecule)
- CXCR4 (C-X-C motif chemokine receptor 4)
- CYP1A1 (cytochrome P450 family 1 subfamily A member 1)
- CYP1B1 (cytochrome P450 family 1 subfamily B member 1)
- DAO (D-amino acid oxidase)
- DNAJB5 (DnaJ heat shock protein family (Hsp40) member B5)
- EML3 (EMAP like 3)
- EYA4 (EYA transcriptional coactivator and phosphatase 4)
- FABP3 (fatty acid binding protein 3)
- FLNC (filamin C)
- FRS3 (fibroblast growth factor receptor substrate 3)
- FZR1 (fizzy and cell division cycle 20 related 1)
- GEM (GTP binding protein overexpressed in skeletal muscle)
- GGA1 (golgi associated, gamma adaptin ear containing, ARF binding protein 1)
- GLRA3 (glycine receptor alpha 3)
- GPR135 (G protein-coupled receptor 135)
- HAS1 (hyaluronan synthase 1)
- HDAC7 (histone deacetylase 7)
- HOXC5 (homeobox C5)
- HOXD1 (homeobox D1)
- IDI2-AS1 (IDI2 antisense RNA 1)
- IGFBP3 (insulin like growth factor binding protein 3)
- IL22 (interleukin 22)
- ISG20 (interferon stimulated exonuclease gene 20)
- KANK3 (KN motif and ankyrin repeat domains 3)
- KIF13B (kinesin family member 13B)
- LHX6 (LIM homeobox 6)
- LY86 (lymphocyte antigen 86)
- MAP3K5 (mitogen-activated protein kinase kinase kinase 5)
- MAPRE3 (microtubule associated protein RP/EB family member 3)
- MFAP3L (microfibril associated protein 3 like)
- MTA1 (metastasis associated 1)
- MYL10 (myosin light chain 10)
- MYL4 (myosin light chain 4)
- NFKBIL1 (NFKB inhibitor like 1)
- NOX1 (NADPH oxidase 1)
- NR2E3 (nuclear receptor subfamily 2 group E member 3)
- NXPH4 (neurexophilin 4)
- OASL (2'-5'-oligoadenylate synthetase like)
- OSBPL3 (oxysterol binding protein like 3)
- OVGP1 (oviductal glycoprotein 1)
- PDK1 (pyruvate dehydrogenase kinase 1)
- PMS2P2 (PMS1 homolog 2, mismatch repair system component pseudogene 2)
- POLL (DNA polymerase lambda)
- POMT2 (protein O-mannosyltransferase 2)
- PRKCB (protein kinase C beta)
- PRODH (proline dehydrogenase 1)
- PTPRS (protein tyrosine phosphatase receptor type S)
- PVR (PVR cell adhesion molecule)
- QKI (QKI, KH domain containing RNA binding)
- RASA3 (RAS p21 protein activator 3)
- RBM5 (RNA binding motif protein 5)
- RIMS2 (regulating synaptic membrane exocytosis 2)
- RPL23 (ribosomal protein L23)
- RRH (retinal pigment epithelium-derived rhodopsin homolog)
- SCAF4 (SR-related CTD associated factor 4)
- SCAPER (S-phase cyclin A associated protein in the ER)
- SERHL2 (serine hydrolase like 2)
- SLC5A2 (solute carrier family 5 member 2)
- SLCO2A1 (solute carrier organic anion transporter family member 2A1)
- SMIM14 (small integral membrane protein 14)
- SPEG (striated muscle enriched protein kinase)
- SRD5A3 (steroid 5 alpha-reductase 3)
- STEEP1 (STING1 ER exit protein 1)
- SYBU (syntabulin)
- TNC (tenascin C)
- TP63 (tumor protein p63)
- TRIM14 (tripartite motif containing 14)
- TRIM36 (tripartite motif containing 36)
- TRIP6 (thyroid hormone receptor interactor 6)
- TTBK2 (tau tubulin kinase 2)
- USB1 (U6 snRNA biogenesis phosphodiesterase 1)
- WIPF1 (WAS/WASL interacting protein family member 1)
- XRCC4 (X-ray repair cross complementing 4)
- YIPF2 (Yip1 domain family member 2)
- ZFHX4 (zinc finger homeobox 4)
- ZNF250 (zinc finger protein 250)
- ZNF442 (zinc finger protein 442)
- ZNF573 (zinc finger protein 573)
- ZNF639 (zinc finger protein 639)
- ZNF862 (zinc finger protein 862)

Down-regulated or lower (100):
- ABHD14A (abhydrolase domain containing 14A)
- ABHD17B (abhydrolase domain containing 17B, depalmitoylase)
- ALPK1 (alpha kinase 1)
- ANKRD40 (ankyrin repeat domain 40)
- APOLD1 (apolipoprotein L domain containing 1)
- ARC (activity regulated cytoskeleton associated protein)
- ARHGEF10L (Rho guanine nucleotide exchange factor 10 like)
- ATF7IP2 (activating transcription factor 7 interacting protein 2)
- ATG16L1 (autophagy related 16 like 1)
- B4GALT2 (beta-1,4-galactosyltransferase 2)
- C1orf35 (chromosome 1 open reading frame 35)
- C5AR2 (complement C5a receptor 2)
- CABYR (calcium binding tyrosine phosphorylation regulated)
- CAMK1 (calcium/calmodulin dependent protein kinase I)
- CAPG (capping actin protein, gelsolin like)
- CCNJ (cyclin J)
- CORT (cortistatin)
- CPTP (ceramide-1-phosphate transfer protein)
- DNMT3A (DNA methyltransferase 3 alpha)
- EIF2S3 (eukaryotic translation initiation factor 2 subunit gamma)
- EOGT (EGF domain specific O-linked N-acetylglucosamine transferase)
- FER (FER tyrosine kinase)
- FLT4 (fms related receptor tyrosine kinase 4)
- FOSL1 (FOS like 1, AP-1 transcription factor subunit)
- FURIN (furin, paired basic amino acid cleaving enzyme)
- GAMT (guanidinoacetate N-methyltransferase)
- GINS4 (GINS complex subunit 4)
- GMEB1 (glucocorticoid modulatory element binding protein 1)
- GMPR (guanosine monophosphate reductase)
- GNB1L (G protein subunit beta 1 like)
- GPALPP1 (GPALPP motifs containing 1)
- GRPR (gastrin releasing peptide receptor)
- GRTP1 (growth hormone regulated TBC protein 1)
- GTF2H3 (general transcription factor IIH subunit 3)
- GUSBP3 (GUSB pseudogene 3)
- H2AC14 (H2A clustered histone 14)
- HPN (hepsin)
- IFT140 (intraflagellar transport 140)
- IL15RA (interleukin 15 receptor subunit alpha)
- INPP5B (inositol polyphosphate-5-phosphatase B)
- KLK5 (kallikrein related peptidase 5)
- KRT13 (keratin 13)
- KRT86 (keratin 86)
- LOC100288007
- LOC100288387
- LOC51152
- LOC646808
- LRCH3 (leucine rich repeats and calponin homology domain containing 3)
- LYPLA2P1 (LYPLA2 pseudogene 1)
- LZTR1 (leucine zipper like post translational regulator 1)
- MAP3K20 (mitogen-activated protein kinase kinase kinase 20)
- MAPK8 (mitogen-activated protein kinase 8)
- MBTD1 (mbt domain containing 1)
- MFSD11 (major facilitator superfamily domain containing 11)
- OLFML3 (olfactomedin like 3)
- OSMR (oncostatin M receptor)
- PAFAH2 (platelet activating factor acetylhydrolase 2)
- PARP12 (poly(ADP-ribose) polymerase family member 12)
- PDLIM2 (PDZ and LIM domain 2)
- PIGL (phosphatidylinositol glycan anchor biosynthesis class L)
- PLD2 (phospholipase D2)
- PLEKHG6 (pleckstrin homology and RhoGEF domain containing G6)
- PLEKHO2 (pleckstrin homology domain containing O2)
- POLH (DNA polymerase eta)
- POLR2J2 (RNA polymerase II subunit J2)
- PRICKLE3 (prickle planar cell polarity protein 3)
- RAB30 (RAB30, member RAS oncogene family)
- RAD54L2 (RAD54 like 2)
- RARS1 (arginyl-tRNA synthetase 1)
- RFX7 (regulatory factor X7)
- RHBDD3 (rhomboid domain containing 3)
- RNASEL (ribonuclease L)
- ROM1 (retinal outer segment membrane protein 1)
- SEMA4A (semaphorin 4A)
- SH2B3 (SH2B adaptor protein 3)
- SHARPIN (SHANK associated RH domain interactor)
- SLC12A5 (solute carrier family 12 member 5)
- SLC3A1 (solute carrier family 3 member 1)
- SLC9A2 (solute carrier family 9 member A2)
- STBD1 (starch binding domain 1)
- SUV39H2 (SUV39H2 histone lysine methyltransferase)
- TBCCD1 (TBCC domain containing 1)
- TCTN2 (tectonic family member 2)
- TFF2 (trefoil factor 2)
- TNFRSF11A (TNF receptor superfamily member 11a)
- TNFSF13 (TNF superfamily member 13)
- TRAIP (TRAF interacting protein)
- TRAPPC14 (trafficking protein particle complex subunit 14)
- TRIM5 (tripartite motif containing 5)
- TSPYL2 (TSPY like 2)
- TWSG1 (twisted gastrulation BMP signaling modulator 1)
- UBXN6 (UBX domain protein 6)
- UPP1 (uridine phosphorylase 1)
- WDR4 (WDR4 tRNA N7-guanosine methyltransferase non-catalytic subunit)
- XRCC1 (X-ray repair cross complementing 1)
- ZNF286A (zinc finger protein 286A)
- ZNF394 (zinc finger protein 394)
- ZNF652 (zinc finger protein 652)
- ZNF654 (zinc finger protein 654)
- ZNF669 (zinc finger protein 669)
